Organism: Homo sapiens
Source: Harmonizome dataset CMAP Signatures of Differentially Expressed Genes for Small Molecules
Set type: small molecule perturbation
Association: gene-small molecule associations by differential expression of gene following small molecule perturbation
Measurement: gene expression by microarray

Increased expression (99):
- ABCG1 (ATP binding cassette subfamily G member 1)
- ACADS (acyl-CoA dehydrogenase short chain)
- ACP5 (acid phosphatase 5, tartrate resistant)
- ACTG2 (actin gamma 2, smooth muscle)
- ADAM12 (ADAM metallopeptidase domain 12)
- ADAM22 (ADAM metallopeptidase domain 22)
- ADAM5 (ADAM metallopeptidase domain 5 (pseudogene))
- ALDH3A1 (aldehyde dehydrogenase 3 family member A1)
- ALOX5 (arachidonate 5-lipoxygenase)
- APOL1 (apolipoprotein L1)
- AQP7 (aquaporin 7)
- AREG (amphiregulin)
- ARR3 (arrestin 3)
- AUTS2 (activator of transcription and developmental regulator AUTS2)
- AVPR1B (arginine vasopressin receptor 1B)
- BMERB1 (bMERB domain containing 1)
- C19orf73 (chromosome 19 open reading frame 73)
- CACNG4 (calcium voltage-gated channel auxiliary subunit gamma 4)
- CAMK4 (calcium/calmodulin dependent protein kinase IV)
- CAV2 (caveolin 2)
- CCDC85C (coiled-coil domain containing 85C)
- CCNP (cyclin P)
- CD160 (CD160 molecule)
- CD1A (CD1a molecule)
- CEND1 (cell cycle exit and neuronal differentiation 1)
- CHGA (chromogranin A)
- CNOT9 (CCR4-NOT transcription complex subunit 9)
- COL6A1 (collagen type VI alpha 1 chain)
- CRLF1 (cytokine receptor like factor 1)
- CRYBB1 (crystallin beta B1)
- CYP3A43 (cytochrome P450 family 3 subfamily A member 43)
- DNAJA4 (DnaJ heat shock protein family (Hsp40) member A4)
- DRC9 (dynein regulatory complex subunit 9)
- EFNA5 (ephrin A5)
- ESR1 (estrogen receptor 1)
- FGF17 (fibroblast growth factor 17)
- FUT6 (fucosyltransferase 6)
- GABBR2 (gamma-aminobutyric acid type B receptor subunit 2)
- GAL3ST4 (galactose-3-O-sulfotransferase 4)
- GIPC2 (GIPC PDZ domain containing family member 2)
- GPC1 (glypican 1)
- GUK1 (guanylate kinase 1)
- HAB1
- HLA-DOA (major histocompatibility complex, class II, DO alpha)
- HNF4A (hepatocyte nuclear factor 4 alpha)
- HR (HR lysine demethylase and nuclear receptor corepressor)
- HSD11B1 (hydroxysteroid 11-beta dehydrogenase 1)
- IGHM (immunoglobulin heavy constant mu)
- IGSF3 (immunoglobulin superfamily member 3)
- IL17RC (interleukin 17 receptor C)
- INPP5J (inositol polyphosphate-5-phosphatase J)
- KDM5B (lysine demethylase 5B)
- KIAA1654
- KLK11 (kallikrein related peptidase 11)
- LAMC3 (laminin subunit gamma 3)
- LAMP3 (lysosome associated membrane protein 3)
- LCAT (lecithin-cholesterol acyltransferase)
- MAGI1 (membrane associated guanylate kinase, WW and PDZ domain containing 1)
- MCAM (melanoma cell adhesion molecule)
- MCF2L (MCF.2 cell line derived transforming sequence like)
- MLH3 (mutL homolog 3)
- NF2 (NF2, moesin-ezrin-radixin like (MERLIN) tumor suppressor)
- NIPAL2 (NIPA like domain containing 2)
- PADI2 (peptidyl arginine deiminase 2)
- PALLD (palladin, cytoskeletal associated protein)
- PCSK6 (proprotein convertase subtilisin/kexin type 6)
- PLIN2 (perilipin 2)
- POPDC2 (popeye domain cAMP effector 2)
- POU2F2 (POU class 2 homeobox 2)
- PPIAL4A (peptidylprolyl isomerase A like 4A)
- PPP2R2B (protein phosphatase 2 regulatory subunit Bbeta)
- PTPN22 (protein tyrosine phosphatase non-receptor type 22)
- RAB2A (RAB2A, member RAS oncogene family)
- RASGRP2 (RAS guanyl releasing protein 2)
- RET (ret proto-oncogene)
- RO60 (Ro60, Y RNA binding protein)
- SECTM1 (secreted and transmembrane 1)
- SELENBP1 (selenium binding protein 1)
- SLCO1A2 (solute carrier organic anion transporter family member 1A2)
- SMURF1 (SMAD specific E3 ubiquitin protein ligase 1)
- SNCG (synuclein gamma)
- SOCS3 (suppressor of cytokine signaling 3)
- SOCS7 (suppressor of cytokine signaling 7)
- SRPK3 (SRSF protein kinase 3)
- ST7L (suppression of tumorigenicity 7 like)
- SYCP1 (synaptonemal complex protein 1)
- TCF20 (transcription factor 20)
- TK2 (thymidine kinase 2)
- TNK2 (tyrosine kinase non receptor 2)
- TP53I11 (tumor protein p53 inducible protein 11)
- TRPV1 (transient receptor potential cation channel subfamily V member 1)
- USB1 (U6 snRNA biogenesis phosphodiesterase 1)
- VAPB (VAMP associated protein B and C)
- VPS13C (vacuolar protein sorting 13 homolog C)
- WDR55 (WD repeat domain 55)
- WWOX (WW domain containing oxidoreductase)
- ZNF280A (zinc finger protein 280A)
- ZNF76 (zinc finger protein 76)
- ZXDB (zinc finger X-linked duplicated B)

Decreased expression (97):
POLD4, ZNF394, HRAS, SLC8B1, H2AC8, BST1, SNX16, TNKS2, TBC1D17, BIK, LOC202181, WDR76, ANXA3, RBM41, ALS2CL, TMEM209, G6PD, INO80D, OR2B6, SMG1, ORC2, RTL8A, DZANK1, IFT56, ASB7,
PDIA3, ZMAT5, BBS10, PEX26, GUSBP3, TRPS1, ZNF329, DOCK4, TAF4B, YY2, TMEM254, FJX1, CRYZ, NUDT2, RFXAP, BRD1, SLC38A12, SLC29A3, TMBIM1, CDADC1, LRCH1, PGPEP1, METRN, SUZ12P1, RNF122,
CEP131, RINT1, SMPD2, MBTPS2, GNA13, FHOD1, ZHX2, CD1D, SLC16A4, MCOLN1, RUSC2, HIRA, DLST, ERN2, ZNF37BP, POLR3D, CHM, SLC12A9, MOCOS, TMOD3, AGO1, MED18, GCHFR, MYL5, NCKAP1L,
AMIGO2, AP1G2, PYGB, DGCR11, PAQR6, EYA3, MINPP1, ZNF350, C5AR1, KAT2A, TBX19, PRKAB2, ERCC2, NOD2, SERGEF, WDR91, HPSE, MGAT4A, RNF141, ACO1, PRR14L, SETD1A

Gene set: dexpropranolol-6130
